CPT1A
Homo sapiens, Harmonizome dataset LINCS L1000 CMAP CRISPR Knockout Consensus Signatures

carnitine palmitoyltransferase 1A (liver). The mitochondrial oxidation of long-chain fatty acids is initiated by the sequential action of carnitine palmitoyltransferase I (which is located in the outer membrane and is detergent-labile) and carnitine palmitoyltransferase II (which is located in the inner membrane and is detergent-stable), together with a carnitine-acylcarnitine translocase. CPT I is the key enzyme in the carnitine-dependent transport across the mitochondrial inner membrane and its deficiency results in a decreased rate of fatty acid beta-oxidation. Alternatively spliced transcript variants encoding different isoforms have been found for this gene. [provided by RefSeq, Jul 2008] (NCBI Entrez Gene Database, 1374)

Link: https://ncbi.nlm.nih.gov/gene/1374
Set type: gene perturbation
Association: gene-gene associations by differential expression of gene A following perturbation of gene B
Measurement: gene expression by L1000 assay

Increased expression (250):
FIS1, XPO7, MAP7, HOPX, KRT6A, SPRR1B, COPS7A, CAPG, ZNF185, SFN, FGFR3, SIK1, MSRB2, SELL, CSTA, S100A12, CEACAM6, CLU, SPRR3, AQP3, ALOX5AP, SELENBP1, CA12, SPINT2, TSPAN7,
KRT1, ATP8A1, NRCAM, KRT6B, SLC25A37, KRT13, RGS1, GATM, PI3, NEBL, LYPD3, RHCG, ALDH1A1, SERPINB5, ABCG2, CCNF, PKM, MAST4, CTSB, DSG3, CST7, GPI, CLCA2, LY6D, TP63,
PDE4B, SLC2A5, GPX3, KRT5, PDE4D, CDH1, SLC17A3, CLCN3, SLC27A2, ZBED2, LXN, FABP7, SPRR1A, TARBP1, FXYD3, CXCL13, SPRR2B, PRC1, FGFBP1, TPM2, CD177, AHSP, HLA-DRA, TRIM29, AHNAK2,
ZBTB20, CALML3, SERPINB3, FERMT1, IL18, IMPDH2, SERPINB2, ASXL2, SERPINB4, ADGRG6, AMACR, IVNS1ABP, SVIL, KCNJ15, ARG1, ITGB2, ACTC1, NEFH, SRC, LRRC37A3, C1S, RHOBTB3, GRIA2, S100A9, PPP1R3C,
ITGB4, MMP12, CANX, PERP, KCNJ16, TAL1, IKBKE, IL1RN, HLA-DQA1, TARP, MYCL, EPHB2, KIF20A, CSGALNACT1, TADA2A, UBE2E1, PKP1, SLA, ZNF750, IVL, ETS2, DSC2, SPINK5, AKR1B10, KRT14,
LONP2, PCSK1, RAPGEF2, TNS1, CPA3, SLC4A1, FBN2, JUP, C1QB, EFNB2, CAPRIN2, GSAP, TUBB2A, EPAS1, SLC22A5, RXYLT1, HSPB8, CSRP1, EPB42, BBOX1, PMP2, RAB4A, TMPRSS11D, TCN1, KRT15,
MINDY1, CYP4F3, SACS, NBR1, AK1, S100A7, TNS3, CD93, WDR6, PLAGL1, CDC20, LIPG, PHKA1, MELK, CHKB, COL4A6, COL4A5, DDX17, LY86, EGFR, ACSL6, KCNJ2, TNNC1, SEMA3F, COQ8A,
CELSR2, SLC22A4, LTBP2, ACE2, CD69, CXCL14, STOM, SPOCK1, TPI1, PRUNE2, CXCL12, SCEL, MNDA, MALL, MTMR4, LYST, MAFB, FCN1, PLEK2, NKG7, PLK1, AQP1, SCARA3, PTPN13, HBD,
ENO3, TFEC, HACD1, COL7A1, CLIP3, FXYD1, NPIPB3, PTER, CLIC3, CRCT1, KAT7, SATB2, RNASE6, ZNF274, C1QA, AUTS2, PLSCR4, RALB, SPINK4, ABCC4, MYL6B, C1R, NDRG4, CTSG, CLCA4,
SLC47A1, GARRE1, SERPINA1, HNRNPA2B1, TP53BP1, PTGES, EIF4G3, SCD5, FBL, DNASE1L3, CDC42EP4, ENPP2, MYL1, BASP1, HAVCR1, ASB9, ASPM, FAM30A, CEACAM7, TPM4, H2BC5, LIPC, AOAH, CSE1L, HGSNAT

Decreased expression (249):
TUBB6, PRKAR2B, MMP1, HS2ST1, SSBP2, SCGB2A1, BAMBI, UCP2, SCGB1D2, CHAC1, PLAAT3, GABRP, G0S2, FDX1, FADS3, MEIS2, VTCN1, GSTM3, PLIN2, ATF3, AMIGO2, ASPN, GEM, ASPH, HOXB6,
TUBB2B, SCGB2A2, NVL, RPA3, H1-2, BAX, PROM1, CLEC3B, IFI44, POLR2D, VPS72, PTS, MDK, BPHL, MYRF, HIRA, CYP1B1, DHRS2, CNN3, IFI6, MMD, THBS2, EPCAM, COL3A1, HDAC9,
TMEM126B, ABHD3, TXNDC9, TUBA1A, GPX7, MME, ADORA2B, ANXA1, TCEAL9, CFD, TMSB15A, SCG5, ADH1B, PEG10, ANO1, NUDT9, TAGLN2, CCNA2, H2AC6, ISG15, PEG3, SC5D, CSRP2, IL1R1, CHI3L1,
FABP4, SAT1, ALDH1A3, SRPX, PMM2, NAT1, ANXA4, GOLM1, COL6A1, GPX4, TNFRSF21, NMU, IFIT1, MGP, LARP6, TMC5, ADIPOQ, NDUFV2, CD52, COL15A1, GPC3, NBPF10, MFAP5, CP, CTDSPL,
UFD1, C21orf91, ID1, MT1G, FGFR2, NXN, UAP1, CCP110, MT1F, PARP2, PLIN1, ELOVL5, C7, RGS10, BCAT1, SMCHD1, CCL8, SNAP29, FGG, SPINK1, TWIST1, VAPA, COL6A2, ZNF415, CPM,
DDIT3, H2BC12, ATP5MG, EVI2A, ARNT2, TIMM8B, ISG20, PTGER3, CIDEC, GTF2B, MYH10, SPTSSA, PNPLA2, TGIF2, TRAPPC4, H1-0, MT1M, SDC2, PPP2R1B, UVRAG, PTGIS, GCH1, NRGN, BIK, GRK2,
EFHC1, TMEM259, CD55, SYBU, TMEM135, CPT1A, ADGRL2, SDC4, NIBAN1, CADM1, ZNF91, SEPHS2, ACSL3, AASDHPPT, PHF20, RAB9A, H2AX, PDGFRA, SDHD, CNTN1, CDK2AP2, CLEC2B, CEP57, TRIB3, EIF5B,
GRK5, VPREB3, DPP4, ZNRD2, SNAI2, CCL2, SEMA3C, THYN1, CTH, PSMG2, NRN1, NKAPD1, MT1X, KLF6, FEZ1, CHKA, ALB, GUCY1A1, MT1HL1, BIRC3, ZNF232, BCL10, EPS8, NPAT, GJA1,
CLDN3, CCL20, RASGRP3, UBE4A, IFIH1, TWSG1, FADD, RBMS1, YTHDF1, MMP7, IGFBP5, APOB, LRRFIP1, KRT23, LHFPL2, TIMP1, RTN1, EGR1, SIK3, OSBPL8, SST, CXCL8, CLIC5, IFT25, GADD45A,
ATF4, C5orf22, SLC35E3, PKP2, SPA17, VNN1, NPM3, SERPINA5, YWHAB, CAPN1, LYN, LYVE1, RAB13, ISYNA1, DDX10, MRPL18, ZNF281, COL1A2, RBM4, PLS3, HSPA1A, EFHD1, CLDN10, UBE2E3
